sirolimus homo sapiens gpl2895 gse16944 chdir (part 1 of 2)
Homo sapiens, Enrichr library Drug Perturbations from GEO 2014

Study: GSE16944
Set type: genes differentially expressed after treatment with a drug or compound
Resource: http://www.ncbi.nlm.nih.gov/geo/

Up-regulated or higher (3303):
0610007N19RIK, 0610040J01RIK, 0710001D07RIK, 1110008J03RIK, 1110012J17RIK, 1110032A03RIK, 1110064A23RIK, 1520401O13RIK, 1600014C10RIK, 1600014K23RIK, 1600020E01RIK, 1700001J03RIK, 1700001L19RIK, 1700016G14RIK, 1700016J18RIK, 1700060J05RIK, 1700072H12RIK, 1700093C20RIK, 1700109H08RIK, 1700113H08RIK, 1810053B23RIK, 1810058N05RIK, 1810065E05RIK, 2200001I15RIK, 2310003F16RIK,
2310010G23RIK, 2310011J03RIK, 2310046O06RIK, 2410089E03RIK, 2700089I24RIK, 2810428I15RIK, 2900010M23RIK, 2900052L18RIK, 3110007F17RIK, 4732468M13RIK, 4833411C07RIK, 4930402K13RIK, 4930408F14RIK, 4930420K17RIK, 4930422G04RIK, 4930451C15RIK, 4930452A19RIK, 4930453N24RIK, 4930503E14RIK, 4930505N22RIK, 4930519H02RIK, 4930557F10RIK, 4930558N01RIK, 4930597L12RIK, 4931403M11RIK,
4931433A09RIK, 4932411N23RIK, 4932438A13RIK, 4933404M02RIK, 4933417C20RIK, 4933425D22RIK, 4933425M03RIK, 4933426K07RIK, 4933434E20RIK, 4933440N22RIK, 5330403D14RIK, 5330425B07RIK, 5430402E10RIK, 5430434G16RIK, 5730471H19RIK, 6030427F01RIK, 6330409D20RIK, 9030418K01RIK, 9030624J02RIK, 9130403I23RIK, 9330159N05RIK, 9330195I24RIK, 9530018D06RIK, 9530029O12RIK, 9530057J20RIK,
9530059O14RIK, 9830166K06RIK, 9930024M15RIK, A230070E04RIK, A230072E10RIK, A330032P22RIK, A330070K13RIK, A330087D11RIK, A530010L16RIK, A530017D24RIK, A630028G03RIK, A630073D07RIK, A730028G07RIK, A730060N03RIK, A930001A20RIK, AA388235, AAGAB, AAK1, AAMDC, AANAT, ABCA15, ABCA8A, ABCB10, ABCB4, ABCC3,
ABCF2, ABHD12, ABHD17A, ABHD8, ABI2, ABL2, ABLIM3, ACACB, ACAD9, ACADVL, ACBD6, ACCS, ACO1, ACOT7, ACOT8, ACSF3, ACSM1, ACSS2, ACTC1, ACTG1, ACTL6A, ACTN3, ACTR1B, ACTRT3, ACVR1B,
ACVR2B, ACY1, ADA, ADAM12, ADAM23, ADAMTS5, ADAP1, ADAT1, ADCK2, ADCY6, ADD1, ADD2, ADGRE5, ADH6A, ADH7, ADIPOR1, ADRA2B, AEN, AFAP1, AGAP2, AGK, AGO2, AGPAT2, AGTRAP, AHCY,
AHDC1, AHNAK, AI115009, AI595385, AI606473, AIP, AIRIM, AJUBA, AK3, AKAP12, AKIP1, AKIRIN1, AKIRIN2, AKR1C14, AKR1C4, AKT3, AKTIP, ALDH3B1, ALDH6A1, ALG11, ALG2, ALK, ALKBH4, ALKBH5, ALKBH7,
ALLC, ALPK1, ALS2CL, ALYREF, AMACR, AMBRA1, AMFR, AMHR2, AMIGO2, AMOTL2, AMZ2, ANAPC11, ANAPC13, ANGPT4, ANGPTL2, ANGPTL7, ANKRD10, ANKRD11, ANKRD12, ANKRD17, ANKRD28, ANKRD33B, ANKRD46, ANKRD50, ANKRD52,
ANKS3, ANO7, ANTXR1, ANTXR2, ANXA11, ANXA5, AP1M2, AP3B1, AP3B2, AP3S1, AP3S2, AP5M1, APBA3, APBB1, APBB1IP, APC2, APCDD1L, APCS, APEX2, API5, APLN, APLP2, APMAP, APOA4, APP,
APRT, AQP2, AQP7, ARCN1, ARF4, ARFGAP2, ARFGAP3, ARFRP1, ARHGAP1, ARHGAP28, ARHGAP32, ARHGAP35, ARHGDIA, ARHGEF11, ARHGEF15, ARHGEF40, ARHGEF7, ARHGEF9, ARID1A, ARID2, ARID3B, ARID5B, ARL1, ARL2, ARL2BP,
ARL6, ARL6IP4, ARL6IP5, ARMC5, ARRDC1, ARRDC1-AS1, ARRDC2, ARRDC4, ARSA, ARSC2, ARSJ, ASAP1, ASB1, ASB3, ASB6, ASCL1, ASCL3, ASF1B, ASH2L, ASMT, ASPG, ASPHD1, ASXL2, ATF1, ATG3,
ATG7, ATIC, ATL2, ATOH8, ATP10B, ATP13A4, ATP1A1, ATP2A1, ATP2A2, ATP2C1, ATP5MC2, ATP5MF, ATP5MJ, ATP5PD, ATP6AP2, ATP6V1B1, ATP6V1E1, ATP7A, ATRAID, ATXN1, ATXN7L3B, AU015263, AU022490, AU035318, AURKA,
AXIN2, AXL, AZIN1, B230343J05RIK, B2M, B3GAT3, B3GNT1, B3GNT2, B4GALT7, B9D1, B9D2, BABAM1, BABAM2, BACE2, BAG1, BAG4, BANF1, BANP, BASP1, BAX, BAZ2B, BBC3, BBLN, BBS10, BBX,
BC003266, BC017612, BC021523, BC024137, BC024659, BC028528, BC049715, BC059841, BC060632, BCAP29, BCAP31, BCAR1, BCKDHA, BCKDK, BCL10, BCL2L1, BDH1, BDKRB2, BET1, BEX4, BICDL1, BICRA, BICRAL, BID, BIRC5,
BIRC6, BIVM, BKGD, BLOC1S2, BLOC1S6, BMP2, BNIPL, BOK, BOLA1, BOP1, BPHL, BPI, BRCA1, BRCA2, BRD3, BRD3OS, BRD4, BRD9, BRI3, BRPF1, BRWD1, BSPRY, BST1, BTBD3, BTBD6,
BTF3L4, BTF3P9, BTG2, BTN1A1, BTN3A1, BTN3A3, BTNL10P, BYSL, C030009O12RIK, C030013E06RIK, C030026M15RIK, C10orf120, C10orf90, C10orf95, C11orf58, C11orf71, C12orf43, C130034I24RIK, C130036K02, C130057G02RIK, C16orf95, C18ORF21, C19orf48P, C1GALT1, C1GALT1C1,
C1orf198, C1orf50, C1QB, C1QL1, C1QL4, C2CD2, C3, C330005M16RIK, C3AR1, C3orf38, C6orf89, C78653, C79468, C79562, C7orf25, C8B, C8ORF66, C9orf163, CACNA1H, CADPS, CALCA, CALCRL, CALM2, CALM3, CALU,
CAMK1, CAMK2N1, CAMKK2, CAMKV, CAMLG, CAMP, CAND1, CANX, CAP2, CAPNS1, CAPRIN1, CAPZA1, CAPZA2, CARD10, CARD16, CARF, CARHSP1, CASC3, CASP6, CASP7, CASP8AP2, CASQ1, CAT, CATSPERG, CAV1,
CAV2, CBLB, CCDC137, CCDC17, CCDC174, CCDC22, CCDC25, CCDC28A, CCDC3, CCDC68, CCDC71L, CCDC83, CCDC85B, CCDC88C, CCDC90B, CCDC9B, CCKAR, CCL17, CCL24, CCL5, CCN2, CCN5, CCNB1IP1, CCNB3, CCND3,
CCNDBP1, CCNE1, CCNG1, CCNG2, CCNL2, CCNT1, CCNY, CCPG1, CCR2, CCR7, CCRL2, CCT6B, CCZ1, CD151, CD164, CD22, CD27-AS1, CD2AP, CD2BP2, CD320, CD44, CD47, CD55, CD59, CD93,
CDC123, CDC20, CDC25B, CDC37, CDC42EP1, CDC42EP2, CDC50A, CDC7, CDCA2, CDH1, CDH11, CDH13, CDH15, CDH22, CDHR5, CDIPT, CDK14, CDK19, CDK5, CDK5RAP1, CDK5RAP3, CDKN1A, CDON, CDYL, CEACAM16,
CEBPD, CEBPE, CEL, CELF2, CEMIP2, CENPI, CENPK, CENPT, CEP120, CEP192, CEP250, CEP41, CEP76, CERCAM, CERK, CERKL, CERS2, CERS5, CETN3, CETN4, CFAP20, CFAP300, CFAP36, CFAP58, CFH,
CFHR5, CFL2, CFTR, CHCHD10, CHCHD2, CHID1, CHKA, CHLSN, CHMP1B, CHMP2A, CHODL, CHP1, CHPT1, CHRM5, CHRNA1, CHRNA2, CHRNA3, CHST10, CHST15, CHTOP, CHURC1, CIAO1, CIAO2B, CIAPIN1, CIB1,
CIB2, CIB3, CIC, CIRSR, CISD3, CISH, CIT, CITED2, CKB, CKLF, CLASP1, CLASRP, CLDN11, CLEC2B, CLEC4D, CLEC4M, CLIP1, CLIP3, CLK1, CLMN, CLN3, CLPP, CLPTM1L, CLPX, CLSTN2,
CLTC, CMAS, CMC2, CMPK1, CMTM3, CMTM5, CMTM6, CNBP, CNIH4, CNKSR2, CNMD, CNN2, CNNM2, CNNM3, CNOT2, CNOT4, CNOT8, CNPPD1, CNPY4, CNTNAP2, CNTRL, COG5, COG6, COL11A1, COL4A2,
COL4A4, COL4A6, COL5A2, COL6A2, COL8A1, COMMD1, COMMD2, COMMD6, COMMD7, COP1, COPG2, COPS3, COPS6, COPS7A, COPS8, COPZ1, COQ5, COQ8B, CORO1B, CORO1C, CORO2A, COTL1, COX15, COX4I1, COX5A,
COX6C, COX7C, COXFA4, CPA4, CPAMD8, CPNE1, CPQ, CPSF2, CPSF6, CPVL, CPZ, CRACR2B, CRADD, CRAMP1, CRBN, CREBBP, CRELD2, CRIPT, CRISP3, CRLS1, CRNDE, CRNKL1, CRTAP, CRTC1, CRYBB2,
CRYGC, CRYL1, CSDE1, CSF3, CSNK1A1, CSNK1E, CSNK1G2, CSNK2A2, CST2, CST4, CSTB, CSTF1, CSTF2T, CSTPP1, CTBS, CTDP1, CTDSP1, CTDSPL, CTHRC1, CTLA4, CTNNB1, CTNND1, CTSB, CTSC, CTSD,
CTSE, CTSF, CTSH, CTSK, CTSM, CTSR, CTSZ, CTTNBP2NL, CUEDC2, CUL4B, CUTA, CXCL16, CXCL3, CXCL5, CXCL8, CXCR5, CXXC1, CYB5A, CYB5R3, CYC1, CYCS, CYP17A1, CYP21A1, CYP24A1, CYP2A7,
CYP2F1, CYP2W1, CYP4A31, CYP4V2, CYSLTR2, CYTH4, D10BWG1070E, D19ERTD79E, D1ERTD218E, D2BWG1423E, D330045E12RIK, D4ERTD22E, D630004K10RIK, D7ERTD595E, DAAM1, DAB2, DALRD3, DAZAP2, DBF4B, DBN1, DBNDD1, DBNDD2, DCAF8, DCBLD2, DCLK1,
DCTD, DCTN2, DCTN6, DCUN1D3, DDAH1, DDOST, DDR2, DDX21, DDX27, DDX39A, DDX39B, DDX5, DDX50, DDX60, DEF6, DEF8, DEFB42, DEFB45, DEFB6, DEGS1, DEK, DELE1, DENND10, DENND1B, DENND5B,
DERL2, DESI1, DESI2, DET1, DGAT1, DGCR2, DGCR5, DGKA, DHPS, DHRS2, DHRS3, DHRS4-AS1, DHX36, DIABLO, DIDO1, DIMT1, DIO3OS, DIRAS3, DLEU2, DLEU7, DLGAP4, DLST, DMAC2, DMC1, DMRT1,
DMTN, DMWD, DNAAF4-CCPG1, DNAH17, DNAHC17, DNAIC2, DNAJB6, DNAJC1, DNAJC12, DNAJC16, DNAJC19, DNAJC24, DNAJC25-GNG10, DNAJC4, DNAJC5G, DNASE1, DNER, DNHD1, DNMBP, DNMT1, DNTTIP2, DOC2B, DOLK, DPEP3, DPH2,
DPM2, DPP8, DPPA5, DPY19L1, DPY19L2P2, DPY19L4, DPY30, DPYSL3, DRD4, DSCAML1, DSN1, DST, DSTN, DTD1, DTL, DTWD1, DUOX1, DUSP10, DUSP4, DUSP5, DUSP6, DUT, DUXAP9, DYNC1LI1, DYNC2LI1,
DYNLL1, DYNLT2B, DYRK1A, DYRK3, DZIP1, E030007A22RIK, E130012A19RIK, E2F1, E2F4, E2F6, EAPP, EBNA1BP2, EBPL, ECD, ECHDC1, ECHDC2, ECI1, EDC3, EDDM3A, EEF1A1, EEF1D, EEF1E1, EEF1G, EEF2, EFCAB6,
EFEMP2, EFNA5, EFR3A, EG668108, EHF, EHMT2, EI24, EID1, EIF1AX, EIF1B, EIF2B3, EIF2B4, EIF2S3, EIF3F, EIF3G, EIF3H, EIF3I, EIF3L, EIF3M, EIF4A1, EIF4A2, EIF4A3, EIF4B, EIF4E2, EIF4E3,
EIF4EBP2, EIF5, EIF5AL1, EIF6, ELF4, ELK4, ELL2, ELOC, ELOVL5, EMC1, EMC3, EMC6, EMP2, EMP3, ENKD1, EP300, EPB41L4A, EPC1, EPDR1, EPHA2, EPHX1, EPM2AIP1, EPN2, ERAP1, ERCC1,
ERCC2, ERCC6L2-AS1, ERF, ERI2, ERICH1, ERICH2, ERLEC1, ERMARD, ERP29, ESD, ESRP2, ESRRG, ESS2, ETF1, ETFRF1, ETL4, ETV1, ETV5, EVI2B, EXOC1, EXOC2, EXOC4, EXOSC5, EXPH5, EXT1,
EYA1, F2RL2, F8, F830004D09RIK, FABP3, FAM108B, FAM120C, FAM124A, FAM131A, FAM131B, FAM135A, FAM13A, FAM13B, FAM149B, FAM161A, FAM169BP, FAM178B, FAM181A, FAM199X, FAM204A, FAM20B, FAM217B, FAM24A, FAM3C, FAM41AY2,
FAM89B, FANCL, FARSA, FASTK, FBH1, FBLN1, FBLN7, FBXL19, FBXL6, FBXL9P, FBXO21, FBXO22, FBXO25, FBXO32, FBXO33, FBXO4, FBXO44, FBXO45, FBXO8, FBXW11, FBXW2, FCHO2, FCHSD2, FCRLS, FCSK,
FEM1C, FGA, FGD5-AS1, FGD6, FGF14-AS2, FGF2, FGF5, FGF9, FGGY, FHIP1B, FHIP2A, FHL2, FHOD3, FILIP1L, FIS1, FKBP11, FKBP2, FKBP3, FKBP8, FLACC1, FLI1, FLII, FLNC, FLOT1, FLT3,
FMN1, FN1, FN3KRP, FNDC3A, FNDC3B, FNDC3C1, FNDC4, FOXD2, FOXD3, FOXH1, FOXL2, FOXN3, FOXO1, FOXP4, FOXR2, FRAT1, FRAT2, FRMD4B, FRRS1, FRS2, FSAF1, FSIP1, FTH1, FTSJ1, FUNDC2,
FUT8, FUZ, FXYD3, FXYD7, FYN, FZD7, FZR1, G3BP1, GAB1, GABARAPL1, GABARAPL2, GABBR2, GABPA, GABRA2, GABRG2, GAD2, GAL3ST1, GALNT18, GALNT7, GAMT, GANAB, GAR1, GAREM1, GARRE1, GART,
GAS5, GAS6, GATA6, GATAD2A, GATB, GATC, GATD3, GBA2, GBE1, GBX1, GCC2, GCN1, GCNT3, GCNT4, GDAP1L1, GDI2, GDPD1, GEMIN6, GET1, GET3, GFER, GFPT2, GFRA2, GGA3, GGACT,
GGCX, GGH, GHR, GIGYF1, GINM1, GIT1, GJC1, GLB1L, GLG1, GLIS2, GLPQ2, GLRA1, GLRX5, GLS2, GLT6D1, GLT8D1, GLTP, GLYCAM1, GM10280, GM10300, GM10752, GM10791, GM11696, GM13103, GM14207,
GM16432, GM16517, GM19325, GM19619, GM19980, GM20604, GM239, GM2773, GM2A, GM3912, GM3952, GM5111, GM5112, GM5938, GM671, GM8953, GM9767, GMEB1, GMFG, GMPPA, GNA11, GNAI2, GNG12, GNPTAB, GOLGA3,
GOLGA6A, GOLGB1, GOLM2, GORAB, GOSR1, GPAA1, GPHN, GPN1, GPNMB, GPR107, GPR149, GPR165, GPR176, GPR18, GPR31, GPR52, GPR61, GPR82, GPSM1, GPT2, GPX2, GRIP1, GRIP2, GRM4, GRM7,
GRN, GRSF1, GRWD1, GSAP, GSDMD, GSPT1, GSTA4, GSTP1, GSTT1, GSTZ1, GTF2A1, GTF2A1L, GTF2E1, GTF2F2, GTF2H2, GTF2IP1, GTF2IRD2B, GTF3A, GTF3C1, GTPBP1, GTSF1L, GUCY2EP, H2-D1, H2AC11, H2AZ2,
H2BC21, H3-3A, H3C3, H3C8, H4C8, HACD2, HACD3, HAMP, HAND2-AS1, HARS2, HAUS4, HAUS6, HBP1, HBS1L, HCFC1R1, HCST, HDAC2, HDAC6, HDAC9, HDGFL1, HDGFL2, HDHD3, HEATR1, HEATR5A, HEATR5B,
HECA, HECW2, HEG1, HELLS, HELZ2, HEPACAM, HERC5, HES5, HEXA, HGS, HHATL, HHIP, HHIP-AS1, HHIPL2, HHLA2, HIC1, HIPK1, HIPK3, HIST2H2AA1, HK1, HLA-DMA, HLA-DQB1, HLA-DRB4, HLA-G, HLA-J,
HLX, HMG20B, HMGA1, HMGB2, HMGB4, HMGCL, HMGCS1, HMGN2, HMMR, HMX2, HNRNPA0, HNRNPA1L2, HNRNPA2B1, HNRNPAB, HNRNPC, HNRNPDL, HNRNPH1, HNRNPH3, HNRNPK, HNRNPL, HNRNPU, HOTTIP, HOXA10, HOXB4, HOXB5,
HOXB7, HOXB9, HOXC13, HPDL, HPRT1, HPS3, HRAS, HS3ST6, HS6ST2, HSDL2, HSF2BP, HSF4, HSFY2, HSPB6, HSPBAP1, HTATSF1, HTPG, HTR1D, HTR2A, HTR3C, HTRA2, HTT, HYDIN, HYPK, IAPP,
IARS1, IBTK, ID1, IDH3A, IDNK, IFI44L, IFIT1, IFITM1, IFITM4P, IFITM5, IFNA11, IFNAR1, IFNAR2, IFNGR1, IFNLR1, IFT172, IFT20, IFT27, IFT38, IFT57, IGBP1, IGF1R, IGF2BP3, IGFBP4, IGFBP6,
IGHM, IGHMBP2, IGKV2-112, IGL, IGSF1, IGSF23, IKBKG, IKZF5, IL11RA2, IL12B, IL17A, IL17RE, IL1R1, IL1RN, IL24, IL2RG, IL33R, IL6, IL6ST, ILKAP, IMPA2, IMPDH1, ING4, INHA, INHBA,
INPP1, INPP5A, INPP5E, INPP5J, INPP5K, INPPL1, INTS11, INTS13, INTS2, INTS4, IQCC, IQGAP1, IQGAP2, IREB2, IRF1, IRF2BPL, ISCA2, ISLR2, ISY1-RAB43, ITFG1, ITGA2, ITGA9, ITGAV, ITGB1, ITGBL1,
ITM2A, ITM2B, ITM2C, ITPK1, ITPKC, ITPRID2, ITSN1, IWS1, IZUMO2, JAM2, JKAMP, JMJD1C, JMJD4, JMJD8, JPH3, JPH4, KANK2, KANSL1L, KAT2A, KAT5, KAT6A, KATNA1, KATNBL1, KBTBD11, KCNB2,
KCNC4, KCNG4, KCNH6, KCNH7, KCNK4, KCNMB1, KCNMB2, KCNN4, KCNQ1OT1, KCTD12, KCTD13, KCTD18, KCTD3, KCTD5, KCTD9, KDELR3, KDM4B, KDM5C, KGD4, KHDRBS1, KIAA0930, KIAA1143, KIAA1549, KIF14, KIFC3,
KIRREL1, KIRREL3, KLF1, KLF11, KLF15, KLF16, KLF17, KLF6, KLF7, KLHDC3, KLHDC9, KLHL12, KLHL17, KLHL21, KLHL24, KLHL41, KLHL5, KLK10, KLK15, KLK1B21, KLK1B26, KLRA17, KMT2E, KMT5B, KMT5C,
KNTC1, KPNA4, KPNB1, KREMEN2, KRIT1, KRT18, KRT33A, KRT35, KRT42P, KRT79, KRT8, KRT86, KRTAP4-4, LAD1, LALBA, LAMA3, LAMB1, LAMB2, LAMP2, LARS1, LBH, LCE1G, LCE3A, LCE3B, LCP1,
LDOC1, LEMD2, LEPROTL1, LGALS2, LGI3, LHFPL3, LHPP, LHX5, LIAS, LIF, LIG1, LIG3, LIM2, LIMA1, LIMK2, LIN37, LINC00494, LINC00667, LINC00668, LINC00674, LIPT1, LITAF, LMAN1, LMAN2, LMBRD1,
LMF2, LMO1, LMO4, LMOD1, LMX1B, LOC100127972, LOC100129195, LOC100131551, LOC100132014, LOC100287813, LOC100288306, LOC100361187, LOC100503226, LOC100504834, LOC100505143, LOC100505783, LOC100505942, LOC100506295, LOC100506325, LOC100506465, LOC100506797, LOC100507144, LOC100507303, LOC100631377, LOC100862195,
LOC100910286, LOC100910705, LOC100911627, LOC100912629, LOC100912991, LOC100996522, LOC100996870, LOC101056136, LOC145678, LOC149950, LOC151484, LOC151534, LOC152742, LOC284336, LOC284837, LOC285181, LOC338758, LOC339788, LOC361346, LOC363060, LOC367746, LOC389831, LOC399491, LOC400027, LOC400940,
LOC440149, LOC494150, LOC497255, LOC500148, LOC500726, LOC502894, LOC553089, LOC643623, LOC644617, LOC645321, LOC646014, LOC648691, LOC679753, LOC684441, LOC685179, LOC685964, LOC686944, LOC687565, LOC691000, LOC729506, LOC91548, LONRF1, LOX, LOXL1, LOXL2,
LOXL3, LPCAT4, LPGAT1, LPIN1, LPIN2, LP_1603, LP_2526, LRAT, LRIG2, LRP10, LRP11, LRP2BP, LRPAP1, LRRC14, LRRC14B, LRRC17, LRRC20, LRRC26, LRRC41, LRRC8D, LRRK1, LRRK2, LRRN1, LRRN3, LRRN4CL
